Organism: Homo sapiens
Source: Enrichr library LINCS L1000 Chem Pert
Set type: genes differentially expressed after treatment with a drug or compound
Resource: https://clue.io/

Up-regulated or higher (22):
- IPO7 (importin 7)
- LMX1B (LIM homeobox transcription factor 1 beta)
- QKI (QKI, KH domain containing RNA binding)
- ACKR4 (atypical chemokine receptor 4)
- IGF2R (insulin like growth factor 2 receptor)
- NOX4 (NADPH oxidase 4)
- XK (X-linked Kx blood group antigen, Kell and VPS13A binding protein)
- CACNA1G (calcium voltage-gated channel subunit alpha1 G)
- RASA1 (RAS p21 protein activator 1)
- NPM1 (nucleophosmin 1)
- BMP7 (bone morphogenetic protein 7)
- KLHL20 (kelch like family member 20)
- BMP15 (bone morphogenetic protein 15)
- NPR2 (natriuretic peptide receptor 2)
- CALU (calumenin)
- NFIB (nuclear factor I B)
- IGFBP1 (insulin like growth factor binding protein 1)
- NPM3 (nucleophosmin/nucleoplasmin 3)
- BEX4 (brain expressed X-linked 4)
- TNPO2 (transportin 2)
- IQGAP1 (IQ motif containing GTPase activating protein 1)
- ATP8A1 (ATPase phospholipid transporting 8A1)

Down-regulated or lower (21):
- ACSBG1 (acyl-CoA synthetase bubblegum family member 1)
- ANXA11 (annexin A11)
- ASIC3 (acid sensing ion channel subunit 3)
- BUB1 (BUB1 mitotic checkpoint serine/threonine kinase)
- C9 (complement C9)
- CACYBP (calcyclin binding protein)
- CAPNS1 (calpain small subunit 1)
- CAPRIN1 (cell cycle associated protein 1)
- CCDC40 (coiled-coil domain 40 molecular ruler complex subunit)
- CDKL3 (cyclin dependent kinase like 3)
- CNOT4 (CCR4-NOT transcription complex subunit 4)
- EED (embryonic ectoderm development)
- FOLH1 (folate hydrolase 1)
- GABRG2 (gamma-aminobutyric acid type A receptor subunit gamma2)
- GATA3 (GATA binding protein 3)
- GPRC5B (G protein-coupled receptor class C group 5 member B)
- IFNA2 (interferon alpha 2)
- OXCT1 (3-oxoacid CoA-transferase 1)
- PAK4 (p21 (RAC1) activated kinase 4)
- PRKACA (protein kinase cAMP-activated catalytic subunit alpha)
- STIP1 (stress induced phosphoprotein 1)

Gene list: CPC014 VCAP 24H-BRD-A89907244-10.0
